Set: Genes Down-Regulated By 1.0 Mg/Kg PDE10A Inhibitor In Cortex Of HdhQ175 Mice GSE89505
Species: Homo sapiens
Database: Enrichr library HDSigDB Human 2021
Study: GSE89505
Set type: gene signatures collected for Huntington's disease research
Resource: https://www.hdinhd.org/

Genes (59):
- ACP5 (acid phosphatase 5, tartrate resistant)
- ART2BP (ADP-ribosyltransferase 2B, pseudogene)
- ATP6V1B1 (ATPase H+ transporting V1 subunit B1)
- BRIP1 (BRCA1 interacting DNA helicase 1)
- C2CD4A (C2 calcium dependent domain containing 4A)
- C2CD4B (C2 calcium dependent domain containing 4B)
- C2CD4D (C2 calcium dependent domain containing 4D)
- C3 (complement C3)
- CCDC180 (coiled-coil domain containing 180)
- CFAP161 (cilia and flagella associated protein 161)
- CFAP77 (cilia and flagella associated protein 77)
- CMA1 (chymase 1)
- CST12P (cystatin 12, pseudogene)
- DMRTA2 (DMRT like family A2)
- EGR4 (early growth response 4)
- FAM187B (family with sequence similarity 187 member B)
- GALNT2 (polypeptide N-acetylgalactosaminyltransferase 2)
- GC (GC vitamin D binding protein)
- GLIPR1 (GLI pathogenesis related 1)
- H2BC13 (H2B clustered histone 13)
- H2BC5 (H2B clustered histone 5)
- IGLV4-3 (immunoglobulin lambda variable 4-3)
- IGLV4-60 (immunoglobulin lambda variable 4-60)
- IGLV4-69 (immunoglobulin lambda variable 4-69)
- ILDR1 (immunoglobulin like domain containing receptor 1)
- LACTBL1 (lactamase beta like 1)
- LORICRIN (loricrin cornified envelope precursor protein)
- LY6G6F (lymphocyte antigen 6 family member G6F)
- MAFA (MAF bZIP transcription factor A)
- MC2R (melanocortin 2 receptor)
- MMP8 (matrix metallopeptidase 8)
- MUC19 (mucin 19, oligomeric (gene/pseudogene))
- NKPD1 (NTPase KAP family P-loop domain containing 1)
- NPFFR1 (neuropeptide FF receptor 1)
- NTNG1 (netrin G1)
- OR5AU1 (olfactory receptor family 5 subfamily AU member 1)
- OR8B4 (olfactory receptor family 8 subfamily B member 4)
- PRSS27 (serine protease 27)
- PSMB11 (proteasome subunit beta 11)
- PTPN18 (protein tyrosine phosphatase non-receptor type 18)
- RAB38 (RAB38, member RAS oncogene family)
- RP1L1 (RP1 like 1)
- SACK1G (scaffolding CK1 anchoring protein G)
- SCAND1 (SCAN domain containing 1)
- SKOR1 (SKI family transcriptional corepressor 1)
- SLFNL1 (schlafen like 1)
- SPPL2C (signal peptide peptidase like 2C)
- TBX5 (T-box transcription factor 5)
- TMEM114 (transmembrane protein 114)
- TMPRSS11A (transmembrane serine protease 11A)
- TPSAB1 (tryptase alpha/beta 1)
- TPSB2 (tryptase beta 2)
- TTLL6 (tubulin tyrosine ligase like 6)
- UNC5CL (unc-5 family C-terminal like)
- VAX1 (ventral anterior homeobox 1)
- WDR20 (WD repeat domain 20)
- WNT8A (Wnt family member 8A)
- ZCCHC13 (zinc finger CCHC-type containing 13)
- ZNF771 (zinc finger protein 771)
